Gene set: BRD-K58772419_AZD-6482_HA1E_24_h_3.33_um
Species: Homo sapiens
Database: Harmonizome dataset LINCS L1000 CMAP Signatures of Differentially Expressed Genes for Small Molecules
Set type: small molecule perturbation
Association: gene-small molecule associations by differential expression of gene following small molecule perturbation
Measurement: gene expression by L1000 assay

Increased expression (42):
- 1060P11.3
- AZGP1 (alpha-2-glycoprotein 1, zinc-binding)
- C14orf132 (chromosome 14 open reading frame 132)
- CCND1 (cyclin D1)
- CDC42EP3 (CDC42 effector protein 3)
- CDH11 (cadherin 11)
- CEACAM1 (CEA cell adhesion molecule 1)
- CSRP1 (cysteine and glycine rich protein 1)
- DAAM2 (dishevelled associated activator of morphogenesis 2)
- DDX3Y (DEAD-box helicase 3 Y-linked)
- DHFR (dihydrofolate reductase)
- DKK1 (dickkopf Wnt signaling pathway inhibitor 1)
- EDN1 (endothelin 1)
- EFEMP1 (EGF-like fibulin extracellular matrix protein 1)
- EMP2 (epithelial membrane protein 2)
- FZD10 (frizzled class receptor 10)
- IFI44L (interferon induced protein 44 like)
- IFI6 (interferon alpha inducible protein 6)
- IGL (immunoglobulin lambda locus)
- INTS3 (integrator complex subunit 3)
- IRS2 (insulin receptor substrate 2)
- ITGB5 (integrin subunit beta 5)
- KCNN4 (potassium calcium-activated channel subfamily N member 4)
- KLF9 (KLF transcription factor 9)
- KRT23 (keratin 23)
- LIMCH1 (LIM and calponin homology domains 1)
- MAP2K6 (mitogen-activated protein kinase kinase 6)
- MARCKS (myristoylated alanine rich protein kinase C substrate)
- MYH11 (myosin heavy chain 11)
- MYLK (myosin light chain kinase)
- NAV2 (neuron navigator 2)
- NEDD9 (neural precursor cell expressed, developmentally down-regulated 9)
- NR4A2 (nuclear receptor subfamily 4 group A member 2)
- PAPSS2 (3'-phosphoadenosine 5'-phosphosulfate synthase 2)
- SEPTIN10 (septin 10)
- SGCE (sarcoglycan epsilon)
- SPRY2 (sprouty RTK signaling antagonist 2)
- SWAP70 (switching B cell complex subunit SWAP70)
- TBC1D9 (TBC1 domain family member 9)
- THBS1 (thrombospondin 1)
- TLR4 (toll like receptor 4)
- ZFAND5 (zinc finger AN1-type containing 5)

Decreased expression (28):
BAALC, CA2, CSGALNACT1, DDIT4, DLK1, DNTT, ECI2, EEF1A2, ERBB2, FABP7, FAS, FKBP14, GUCY1A1, HLA-DQA1, HOMER2, IGFBP3, IL32, LAMP5, MTERF3, PGM1, PIK3C2B, PSPH, SMYD3, SUB1, TNFAIP3,
TNFAIP6, TUBB2A, XIST
